Organism: Homo sapiens
Source: Enrichr library LINCS L1000 Chem Pert
Set type: genes differentially expressed after treatment with a drug or compound
Resource: https://clue.io/

Up-regulated or higher (35):
B4GALT7, CD4, NPRL3, GLP2R, DUSP7, DECR1, CLIP1, GRM4, CALCRL, TCF12, IFNA2, NUP188, TEF, HUS1, CEP170, MELK, SOS2, DNMT1, AURKA, PSMD10, DKK3, CEP57, STK10, ISL1, STX1A,
SOX4, LOC644450, CAPRIN1, ADSS2, ARFIP1, IGFBP1, HSPH1, TBC1D1, KAZN, DGUOK

Down-regulated or lower (22):
- HSPG2 (heparan sulfate proteoglycan 2)
- TMEM106C (transmembrane protein 106C)
- DLGAP4 (DLG associated protein 4)
- FMO2 (flavin containing dimethylaniline monoxygenase 2)
- ARHGAP35 (Rho GTPase activating protein 35)
- ITIH4 (inter-alpha-trypsin inhibitor heavy chain 4)
- CPNE6 (copine 6)
- DSG2 (desmoglein 2)
- AQP1 (aquaporin 1 (Colton blood group))
- MBD3 (methyl-CpG binding domain protein 3)
- TBPL1 (TATA-box binding protein like 1)
- AP3S2 (adaptor related protein complex 3 subunit sigma 2)
- COMMD4 (COMM domain containing 4)
- EHD1 (EH domain containing 1)
- UTP25 (UTP25 small subunit processome component)
- PYGL (glycogen phosphorylase L)
- BABAM2 (BRISC and BRCA1 A complex member 2)
- DDX17 (DEAD-box helicase 17)
- DAXX (death domain associated protein)
- TERF2IP (TERF2 interacting protein)
- CCL19 (C-C motif chemokine ligand 19)
- ZNF862 (zinc finger protein 862)

Gene set: CPC014 A375 6H-s1084-10.0
